Organism: Homo sapiens
Source: Enrichr library LINCS L1000 Chem Pert
Set type: genes differentially expressed after treatment with a drug or compound
Resource: https://clue.io/

Up-regulated or higher (126):
ECEL1 C1QB DCTD LAP3 MELK DMWD FBP2 GRB10 CD163 CTAGE11P AFF1 CYP51A1 NRSN2 HSPH1 CA5BP1 APBA1 CREBL2 ACAA2 CDKN2A MTF2 CD58 EMG1 ABHD2 CMPK1 PPIL2
ADIPOR1 CEP85 CPNE3 STUM NPY MAP2K5 NPEPL1 ZNF813 REEP4 FBXO24 HMGA2 CLSTN1 EPHA3 ARFGAP1 PRNP ZNF862 CACNB2 FOXJ2 SLC5A6 TOR1A FRS2 KCNK5 CTNNAL1 HEMK1 OR1D2
ACAT2 CRIM1 DECR2 IGHM RELB ZNF821 UTP14A AKAP9 HACL2 DDX27 CDK8 PAGR1 MINDY1 ADARB1 ARIH1 UTP25 KDM5A KCTD14 C1QA CALM1 SRCAP CD44 MAP3K4 ARL4C IL17RC
DHRS12 DLEC1 BTF3P11 CLEC16A HUS1 SLC14A2 ERG CPED1 VCAM1 AGK PAX8 CCKBR AP1M2 ADGRD2 RIPOR1 C11orf71 EPS8L1 KCNF1 GOLGA1 ALOX5AP NEU2 AKR1C2 ARPC2 DLGAP4 ZNF586
EZH2 NPAS1 NPAS2 TFCP2 ADAM17 EPOR C1orf35 AZGP1 CCT6A CCR9 PIK3R3 CDK10 NABP1 BMP10 CLDN15 ATP6V0E1 DPF2 ZNF83 C9ORF38 CCND2 JAG2 XK MBOAT7 COPZ1 CHMP6
GRTP1

Down-regulated or lower (149):
- AASDHPPT (aminoadipate-semialdehyde dehydrogenase-phosphopantetheinyl transferase)
- ABCC3 (ATP binding cassette subfamily C member 3)
- ABCE1 (ATP binding cassette subfamily E member 1)
- ACSF2 (acyl-CoA synthetase family member 2)
- ACSL5 (acyl-CoA synthetase long chain family member 5)
- ADARB1 (adenosine deaminase RNA specific B1)
- ADCY2 (adenylate cyclase 2)
- ADGRE5 (adhesion G protein-coupled receptor E5)
- AGER (advanced glycosylation end-product specific receptor)
- AJAP1 (adherens junctions associated protein 1)
- AKR1C1 (aldo-keto reductase family 1 member C1)
- AKT1 (AKT serine/threonine kinase 1)
- ALDH6A1 (aldehyde dehydrogenase 6 family member A1)
- ALX3 (ALX homeobox 3)
- AMACR (alpha-methylacyl-CoA racemase)
- ANAPC5 (anaphase promoting complex subunit 5)
- APOBEC3G (apolipoprotein B mRNA editing enzyme catalytic subunit 3G)
- APPBP2 (amyloid beta precursor protein binding protein 2)
- ARHGAP32 (Rho GTPase activating protein 32)
- ARHGAP33 (Rho GTPase activating protein 33)
- ASPH (aspartate beta-hydroxylase)
- ATP8B2 (ATPase phospholipid transporting 8B2)
- BCL7A (BAF chromatin remodeling complex subunit BCL7A)
- BCR (BCR activator of RhoGEF and GTPase)
- BHLHE40 (basic helix-loop-helix family member e40)
- BICD2 (BICD cargo adaptor 2)
- BMP1 (bone morphogenetic protein 1)
- BMP4 (bone morphogenetic protein 4)
- BRF2 (BRF2 general transcription factor IIIB subunit)
- BTN3A2 (butyrophilin subfamily 3 member A2)
- C1orf56 (chromosome 1 open reading frame 56)
- C6orf47 (chromosome 6 open reading frame 47)
- CACYBP (calcyclin binding protein)
- CAD (carbamoyl-phosphate synthetase 2, aspartate transcarbamylase, and dihydroorotase)
- CALCA (calcitonin related polypeptide alpha)
- CALM1 (calmodulin 1)
- CALML5 (calmodulin like 5)
- CALY (calcyon neuron specific vesicular protein)
- CASP3 (caspase 3)
- CCDC81 (coiled-coil domain containing 81)
- CCL17 (C-C motif chemokine ligand 17)
- CCL22 (C-C motif chemokine ligand 22)
- CCNH (cyclin H)
- CCNP (cyclin P)
- CCNT2 (cyclin T2)
- CDC25B (cell division cycle 25B)
- CDHR1 (cadherin related family member 1)
- CDK5RAP3 (CDK5 regulatory subunit associated protein 3)
- CDKN2D (cyclin dependent kinase inhibitor 2D)
- CHD4 (chromodomain helicase DNA binding protein 4)
- CHMP2B (charged multivesicular body protein 2B)
- CLCA1 (chloride channel accessory 1)
- CLEC7A (C-type lectin domain containing 7A)
- CLINT1 (clathrin interactor 1)
- CLU (clusterin)
- CNOT6 (CCR4-NOT transcription complex subunit 6)
- COL10A1 (collagen type X alpha 1 chain)
- COL11A1 (collagen type XI alpha 1 chain)
- COL16A1 (collagen type XVI alpha 1 chain)
- COPE (coat protein complex I subunit epsilon)
- CPLANE1 (ciliogenesis and planar polarity effector complex subunit 1)
- CR2 (complement C3d receptor 2)
- CRB1 (crumbs cell polarity complex component 1)
- CREB1 (cAMP responsive element binding protein 1)
- CREBBP (CREB binding lysine acetyltransferase)
- CRIPT (CXXC repeat containing interactor of PDZ3 domain)
- CRISP3 (cysteine rich secretory protein 3)
- CRK (CRK proto-oncogene, adaptor protein)
- CROCCP3 (CROCC pseudogene 3)
- CRY2 (cryptochrome circadian regulator 2)
- CRYZ (crystallin zeta)
- CSGALNACT2 (chondroitin sulfate N-acetylgalactosaminyltransferase 2)
- CTNND1 (catenin delta 1)
- CTSB (cathepsin B)
- CYP1A1 (cytochrome P450 family 1 subfamily A member 1)
- DBP (D-box binding PAR bZIP transcription factor)
- DCAF8 (DDB1 and CUL4 associated factor 8)
- DNAH9 (dynein axonemal heavy chain 9)
- DNAJC9 (DnaJ heat shock protein family (Hsp40) member C9)
- DOCK9 (dedicator of cytokinesis 9)
- DPP3 (dipeptidyl peptidase 3)
- DUS1L (dihydrouridine synthase 1 like)
- DYRK1B (dual specificity tyrosine phosphorylation regulated kinase 1B)
- EAF2 (ELL associated factor 2)
- ECPAS (Ecm29 proteasome adaptor and scaffold)
- EIF5A (eukaryotic translation initiation factor 5A)
- ETHE1 (ETHE1 persulfide dioxygenase)
- EXO5 (exonuclease 5)
- FAM162A (family with sequence similarity 162 member A)
- FAM163A (family with sequence similarity 163 member A)
- FBLN1 (fibulin 1)
- FERMT2 (FERM domain containing kindlin 2)
- FGA (fibrinogen alpha chain)
- FXR1 (FMR1 autosomal homolog 1)
- GABRR2 (gamma-aminobutyric acid type A receptor subunit rho2)
- GAPDH (glyceraldehyde-3-phosphate dehydrogenase)
- GFPT1 (glutamine--fructose-6-phosphate transaminase 1)
- GLOD4 (glyoxalase domain containing 4)
- GMNN (geminin DNA replication inhibitor)
- GNG5 (G protein subunit gamma 5)
- GTF2H5 (general transcription factor IIH subunit 5)
- GYG2 (glycogenin 2)
- H2BC12 (H2B clustered histone 12)
- HADH (hydroxyacyl-CoA dehydrogenase)
- HAX1 (HCLS1 associated protein X-1)
- HBB (hemoglobin subunit beta)
- HEG1 (heart development protein with EGF like domains 1)
- HGD (homogentisate 1,2-dioxygenase)
- HMG20B (high mobility group 20B)
- HTR2C (5-hydroxytryptamine receptor 2C)
- HTR3A (5-hydroxytryptamine receptor 3A)
- ILK (integrin linked kinase)
- ITIH4 (inter-alpha-trypsin inhibitor heavy chain 4)
- KCNA6 (potassium voltage-gated channel subfamily A member 6)
- KIAA0319L (KIAA0319 like)
- KIF1C (kinesin family member 1C)
- KIF20B (kinesin family member 20B)
- KLF15 (KLF transcription factor 15)
- LINC00574 (long independently transcribed non-coding RNA 574)
- MEST (mesoderm specific transcript)
- MFNG (MFNG O-fucosylpeptide 3-beta-N-acetylglucosaminyltransferase)
- MIA2 (MIA SH3 domain ER export factor 2)
- MSH6 (mutS homolog 6)
- MTFR1 (mitochondrial fission regulator 1)
- NAV2 (neuron navigator 2)
- NPAS2 (neuronal PAS domain protein 2)
- NR2F6 (nuclear receptor subfamily 2 group F member 6)
- NTRK2 (neurotrophic receptor tyrosine kinase 2)
- PIGB (phosphatidylinositol glycan anchor biosynthesis class B)
- PLSCR4 (phospholipid scramblase 4)
- POP4 (POP4 ribonuclease P/MRP subunit)
- PPID (peptidylprolyl isomerase D)
- PPP1R13B (protein phosphatase 1 regulatory subunit 13B)
- PPWD1 (peptidylprolyl isomerase domain and WD repeat containing 1)
- PSRC1 (proline and serine rich coiled-coil 1)
- PUF60 (poly(U) binding splicing factor 60)
- QKI (QKI, KH domain containing RNA binding)
- RADX (RPA1 related single stranded DNA binding protein, X-linked)
- RITA1 (RBPJ interacting and tubulin associated 1)
- RPA1 (replication protein A1)
- RPL39L (ribosomal protein L39 like)
- RUVBL1 (RuvB like AAA ATPase 1)
- SHB (SH2 domain containing adaptor protein B)
- SNCA (synuclein alpha)
- SRC (SRC proto-oncogene, non-receptor tyrosine kinase)
- STAMBP (STAM binding protein)
- TMCO1 (transmembrane and coiled-coil domains 1)
- TOP2A (DNA topoisomerase II alpha)
- TSSK2 (testis specific serine kinase 2)

Gene set: CPC017 NPC 24H-thm-i-94-10.0
